Gene list: MGS437 Human left ventricle hypertrophic cardiomyopathy v healthy GSE1145
Species: Homo sapiens
Database: Enrichr library SysMyo Muscle Gene Sets
Study: GSE1145
Set type: genes differentially expressed in disease samples or models against controls
Resource: http://sys-myo.rhcloud.com/

Up-regulated or higher (139):
- RP11-314C9.1
- FRZB (frizzled related protein)
- BBOF1 (basal body orientation factor 1)
- FAM13C (family with sequence similarity 13 member C)
- KCNA5 (potassium voltage-gated channel subfamily A member 5)
- FZD10-AS1 (FZD10 antisense RNA 1)
- LINC01613 (long independently transcribed non-coding RNA 1613)
- FGL2 (fibrinogen like 2)
- RP11-421F16.3
- OR1C1 (olfactory receptor family 1 subfamily C member 1)
- SNCAIP (synuclein alpha interacting protein)
- GOLM1 (golgi membrane protein 1)
- RP11-542P2.2
- DRD5 (dopamine receptor D5)
- IMMP1L (inner mitochondrial membrane peptidase subunit 1)
- CERCAM (cerebral endothelial cell adhesion molecule)
- RP11-115A15.2
- HAPLN1 (hyaluronan and proteoglycan link protein 1)
- WIPF1 (WAS/WASL interacting protein family member 1)
- FUT8 (fucosyltransferase 8)
- JAM2 (junctional adhesion molecule 2)
- SLC40A1 (solute carrier family 40 member 1)
- NIFK-AS1 (NIFK antisense RNA 1)
- CPB1 (carboxypeptidase B1)
- SNHG9 (small nucleolar RNA host gene 9)
- ZNF22-AS1 (ZNF22 antisense RNA 1)
- CALHM6-AS1 (CALHM6 antisense RNA 1)
- GPX8 (glutathione peroxidase 8 (putative))
- LURAP1L (leucine rich adaptor protein 1 like)
- OMD (osteomodulin)
- FAM124B (family with sequence similarity 124 member B)
- ZNF561-AS1 (ZNF561 antisense RNA 1)
- HACD4 (3-hydroxyacyl-CoA dehydratase 4)
- HNMT (histamine N-methyltransferase)
- MEOX2 (mesenchyme homeobox 2)
- POLK (DNA polymerase kappa)
- SLC2A10 (solute carrier family 2 member 10)
- LDOC1 (LDOC1 regulator of NFKB signaling)
- STX17-AS1
- RP11-899L11.1
- GLP2R (glucagon like peptide 2 receptor)
- TRIM48 (tripartite motif containing 48)
- NSG2 (neuronal vesicle trafficking associated 2)
- SFRP4 (secreted frizzled related protein 4)
- F2RL2 (coagulation factor II thrombin receptor like 2)
- AC018647.3
- CNTD1 (cyclin N-terminal domain containing 1)
- ZNF204P (zinc finger protein 204, pseudogene)
- ZNF418 (zinc finger protein 418)
- CPO (carboxypeptidase O)
- THBS2 (thrombospondin 2)
- ASPN (asporin)
- PDE5A (phosphodiesterase 5A)
- OR7E111P (olfactory receptor family 7 subfamily E member 111 pseudogene)
- CCNG2 (cyclin G2)
- LINC00836 (long independently transcribed non-coding RNA 836)
- OR5E1P (olfactory receptor family 5 subfamily E member 1 pseudogene)
- POLE2 (DNA polymerase epsilon 2, accessory subunit)
- PMS2P1 (PMS1 homolog 2, mismatch repair system component pseudogene 1)
- HEY1 (hes related family bHLH transcription factor with YRPW motif 1)
- C20orf202 (chromosome 20 open reading frame 202)
- GLT8D2 (glycosyltransferase 8 domain containing 2)
- ANTXR1 (ANTXR cell adhesion molecule 1)
- RP13-786C16.1
- LAMTOR5-AS1 (LAMTOR5 and SLC16A4 antisense RNA 1)
- PPP2R2B (protein phosphatase 2 regulatory subunit Bbeta)
- TNNT3 (troponin T3, fast skeletal type)
- CARD16 (caspase recruitment domain family member 16)
- CTC-523E23.6
- SLAMF6 (SLAM family member 6)
- LEPR (leptin receptor)
- NCK1-DT (NCK1 divergent transcript)
- PTN (pleiotrophin)
- STK17B (serine/threonine kinase 17b)
- CD1C (CD1c molecule)
- LUM (lumican)
- PCYOX1L (prenylcysteine oxidase 1 like)
- HNRNPL (heterogeneous nuclear ribonucleoprotein L)
- TMEM14A (transmembrane protein 14A)
- KIF3C (kinesin family member 3C)
- SETMAR (SET and mariner transposase domain methyltransferase)
- BMP4 (bone morphogenetic protein 4)
- AK5 (adenylate kinase 5)
- CASP8 (caspase 8)
- NUDT11 (nudix hydrolase 11)
- MME (membrane metalloendopeptidase)
- IGF1 (insulin like growth factor 1)
- NBPF1 (NBPF member 1)
- SMOC2 (SPARC related modular calcium binding 2)
- RBM43 (RNA binding motif protein 43)
- PDGFD (platelet derived growth factor D)
- OLFML2B (olfactomedin like 2B)
- RABGAP1L (RAB GTPase activating protein 1 like)
- MGC16275 (uncharacterized protein MGC16275)
- ZNF185 (zinc finger protein 185 with LIM domain)
- OGN (osteoglycin)
- COL14A1 (collagen type XIV alpha 1 chain)
- PENK (proenkephalin)
- SCUBE2 (signal peptide, CUB domain and EGF like domain containing 2)
- CRHBP (corticotropin releasing hormone binding protein)
- LONRF3 (LON peptidase N-terminal domain and ring finger 3)
- PCDH19 (protocadherin 19)
- KRABD5 (KRAB domain containing 5)
- TYW1 (tRNA-yW synthesizing protein 1 homolog)
- RNF39 (ring finger protein 39)
- PRSS21 (serine protease 21)
- LRRC17 (leucine rich repeat containing 17)
- MSH3 (mutS homolog 3)
- CPXM2 (carboxypeptidase X, M14 family member 2)
- GABRA3 (gamma-aminobutyric acid type A receptor subunit alpha3)
- RP11-66N11.8
- ZEB1-AS1 (ZEB1 antisense RNA 1)
- PREX2 (phosphatidylinositol-3,4,5-trisphosphate dependent Rac exchange factor 2)
- THY1 (Thy-1 cell surface antigen)
- RP11-148B6.1
- PLCB1 (phospholipase C beta 1)
- CFH (complement factor H)
- ECM2 (extracellular matrix protein 2)
- UBE2C (ubiquitin conjugating enzyme E2 C)
- AMOT (angiomotin)
- PRKG2 (protein kinase cGMP-dependent 2)
- CTHRC1 (collagen triple helix repeat containing 1)
- RTL3 (retrotransposon Gag like 3)
- OAS2 (2'-5'-oligoadenylate synthetase 2)
- BOC (BOC cell adhesion associated, oncogene regulated)
- FMO1 (flavin containing dimethylaniline monoxygenase 1)
- C14orf132 (chromosome 14 open reading frame 132)
- ISLR (immunoglobulin superfamily containing leucine rich repeat)
- SIGLEC17P (sialic acid binding Ig like lectin 17, pseudogene)
- RP11-5C23.1
- KRTAP4-12 (keratin associated protein 4-12)
- ZNF436-AS1 (ZNF436 antisense RNA 1)
- GKN2 (gastrokine 2)
- MEIG1 (meiosis/spermiogenesis associated 1)
- FAP (fibroblast activation protein alpha)
- HOXD1 (homeobox D1)
- C2orf76 (chromosome 2 open reading frame 76)
- THBS4 (thrombospondin 4)
- OGFRL1 (opioid growth factor receptor like 1)
